CB-40-DA30_0.01uM
Homo sapiens, Harmonizome dataset NIBR DRUG-seq U2OS MoA Box Gene Expression Profiles

Dose=0.01uM, (5-Chloro-6-((6-methylpyridin-3-yl)amino)pyridin-3-yl)-((2R)-2-ethylpiperidin-1-yl)methanone, mgluR5 Antagonists targeting GRM5 (Novartis, 23725699)

Link: https://pubchem.ncbi.nlm.nih.gov/compound/23725699
Set type: drug perturbation
Association: gene-drug perturbation associations by differential expression of gene following drug perturbation
Measurement: gene expression by RNA-seq

Increased expression (1):
RPL41

Decreased expression (1):
- LRRC37B (leucine rich repeat containing 37B)
